CPC005 MCF7 6H-l-741,742 hydrochloride-10.0
Homo sapiens, Enrichr library LINCS L1000 Chem Pert

Set type: genes differentially expressed after treatment with a drug or compound
Resource: https://clue.io/

Up-regulated or higher (14):
ARHGAP33, BIRC5, BRD3OS, CAPG, CBX3, CCDC30, CCNH, ENDOU, HBB, MARS1, PRR16, SPICE1, TRPV6, UBR7

Down-regulated or lower (30):
- ACAA2 (acetyl-CoA acyltransferase 2)
- ADM (adrenomedullin)
- ATRX (ATRX chromatin remodeler)
- BCKDHB (branched chain keto acid dehydrogenase E1 subunit beta)
- CALML4 (calmodulin like 4)
- CASP1 (caspase 1)
- CDT1 (chromatin licensing and DNA replication factor 1)
- CFAP298 (cilia and flagella associated protein 298)
- CXCL13 (C-X-C motif chemokine ligand 13)
- GATD3 (glutamine amidotransferase class 1 domain containing 3)
- HMOX1 (heme oxygenase 1)
- KCNQ1 (potassium voltage-gated channel subfamily Q member 1)
- LCMT2 (leucine carboxyl methyltransferase 2)
- MELK (maternal embryonic leucine zipper kinase)
- NRIP3 (nuclear receptor interacting protein 3)
- NUDT21 (nudix hydrolase 21)
- TNK2 (tyrosine kinase non receptor 2)
- TP53BP1 (tumor protein p53 binding protein 1)
- TPD52L2 (TPD52 like 2)
- ZNF783 (zinc finger protein 783)
- ZNF787 (zinc finger protein 787)
- ZNF79 (zinc finger protein 79)
- ZNHIT2 (zinc finger HIT-type containing 2)
- ZNHIT3 (zinc finger HIT-type containing 3)
- ZNHIT6 (zinc finger HIT-type containing 6)
- ZRSR2 (zinc finger CCCH-type, RNA binding motif and serine/arginine rich 2)
- ZSCAN12 (zinc finger and SCAN domain containing 12)
- ZSCAN16 (zinc finger and SCAN domain containing 16)
- ZYX (zyxin)
- ZZEF1 (zinc finger ZZ-type and EF-hand domain containing 1)
